Organism: Homo sapiens
Source: Harmonizome dataset LINCS L1000 CMAP Signatures of Differentially Expressed Genes for Small Molecules
Set type: small molecule perturbation
Association: gene-small molecule associations by differential expression of gene following small molecule perturbation
Measurement: gene expression by L1000 assay

Increased expression (110):
1060P11.3, ACKR3, AGTR1, AK2, AKR1C2, ANOS1, ASTN2, ATP6V1G1, BBX, BCL11A, BCL3, BHLHE41, BID, BST2, CCL20, CD36, CD9, CDH1, CFTR, CHST15, CLU, COL4A5, CRYAB, CYBRD1, CYP4B1,
DAB2, DACH1, DAPK1, DICER1, DLK1, DNAJC6, DPYSL3, EFNA1, EGFR, ESRP1, FABP6, FBLN1, FBXO11, FTH1, GADD45B, GALNT12, GSTM3, H2BC21, HLA-DRA, HMOX1, HOXA5, HSPA4, HSPB8, HSPD1, IDO1,
IFI27, IGFBP7, IL6ST, IL7R, INSM1, IRF6, KAZN, KCNJ16, KCNJ2, KIF5C, KRT6A, LAMP3, LRRC8D, MAOA, MATN2, MFAP5, MS4A6A, MTSS1, MX2, MYB, NEDD4L, NEFH, NPR3, NXN, P3H2,
P4HA2, PBX1, PDZK1, PIR, PRNP, PSMB8, PTPRN2, PXDN, RAB2A, RBKS, SATB1, SCNN1A, SDC4, SELENOP, SH3BP5, SLC16A1, SLC35D1, SNHG32, SPP1, SPR, SRPX, ST6GALNAC2, TCIM, TICAM1, TNFAIP2,
TNFSF10, TNNC1, TNPO1, TPR, TRIM22, TUBB6, VCAN, VWF, ZKSCAN1, ZNF91

Decreased expression (80):
- ASPM (assembly factor for spindle microtubules)
- ETV1 (ETS variant transcription factor 1)
- SGCB (sarcoglycan beta)
- CRISP3 (cysteine rich secretory protein 3)
- CCNF (cyclin F)
- GGH (gamma-glutamyl hydrolase)
- MCL1 (MCL1 apoptosis regulator, BCL2 family member)
- CEACAM6 (CEA cell adhesion molecule 6)
- RRM2 (ribonucleotide reductase regulatory subunit M2)
- IER2 (immediate early response 2)
- EPHA2 (EPH receptor A2)
- AMDHD2 (amidohydrolase domain containing 2)
- CAPN2 (calpain 2)
- S100P (S100 calcium binding protein P)
- CRIP1 (cysteine rich protein 1)
- THBS2 (thrombospondin 2)
- IGFBP5 (insulin like growth factor binding protein 5)
- KRAS (KRas proto-oncogene, GTPase)
- G0S2 (G0/G1 switch 2)
- TUBB2A (tubulin beta 2A class IIa)
- SPRY2 (sprouty RTK signaling antagonist 2)
- ENC1 (ectodermal-neural cortex 1)
- MCUB (mitochondrial calcium uniporter dominant negative subunit beta)
- STEAP1 (STEAP family member 1)
- CDK14 (cyclin dependent kinase 14)
- H1-0 (H1.0 linker histone)
- GREM1 (gremlin 1, DAN family BMP antagonist)
- INHBA (inhibin subunit beta A)
- STMN1 (stathmin 1)
- PRSS3 (serine protease 3)
- CHI3L1 (chitinase 3 like 1)
- DDX10 (DEAD-box helicase 10)
- CD69 (CD69 molecule)
- LSM5 (LSM5 homolog, U6 small nuclear RNA and mRNA degradation associated)
- DHRS2 (dehydrogenase/reductase 2)
- GNG11 (G protein subunit gamma 11)
- PHLDA2 (pleckstrin homology like domain family A member 2)
- ARL4C (ARF like GTPase 4C)
- CRIP2 (cysteine rich protein 2)
- PCDH9 (protocadherin 9)
- GPER1 (G protein-coupled estrogen receptor 1)
- NT5E (5'-nucleotidase ecto)
- PHLDA1 (pleckstrin homology like domain family A member 1)
- DUSP6 (dual specificity phosphatase 6)
- CENPU (centromere protein U)
- UBE2E3 (ubiquitin conjugating enzyme E2 E3)
- PRKCA (protein kinase C alpha)
- PPP1R16B (protein phosphatase 1 regulatory subunit 16B)
- IGFBP2 (insulin like growth factor binding protein 2)
- MAGEA3 (MAGE family member A3)
- SULF1 (sulfatase 1)
- KLF6 (KLF transcription factor 6)
- CCDC86 (coiled-coil domain containing 86)
- NOX4 (NADPH oxidase 4)
- CHST2 (carbohydrate sulfotransferase 2)
- YWHAH (tyrosine 3-monooxygenase/tryptophan 5-monooxygenase activation protein eta)
- HPGD (15-hydroxyprostaglandin dehydrogenase)
- KIF14 (kinesin family member 14)
- VPS37B (VPS37B subunit of ESCRT-I)
- COL10A1 (collagen type X alpha 1 chain)
- SNRNP25 (small nuclear ribonucleoprotein U11/U12 subunit 25)
- RGS4 (regulator of G protein signaling 4)
- IER3 (immediate early response 3)
- NUSAP1 (nucleolar and spindle associated protein 1)
- MAL (mal, T cell differentiation protein (MAL blood group))
- RHOB (ras homolog family member B)
- STX1A (syntaxin 1A)
- MSX1 (msh homeobox 1)
- PDE4B (phosphodiesterase 4B)
- TCF4 (transcription factor 4)
- LUM (lumican)
- ITM2A (integral membrane protein 2A)
- CEACAM5 (CEA cell adhesion molecule 5)
- GGCT (gamma-glutamylcyclotransferase)
- UCHL1 (ubiquitin C-terminal hydrolase L1)
- UBE2S (ubiquitin conjugating enzyme E2 S)
- PTGS2 (prostaglandin-endoperoxide synthase 2)
- WSB2 (WD repeat and SOCS box containing 2)
- FOSL1 (FOS like 1, AP-1 transcription factor subunit)
- ELANE (elastase, neutrophil expressed)

Gene list: BRD-A39996500_radicicol_A549_24_h_1.11_um
